Gene set: Ebolavirus(ZEBOV)_1hr_Macrophage_22028943_GSE31747
Species: Homo sapiens
Database: Harmonizome dataset GEO Signatures of Differentially Expressed Genes for Viral Infections
Study: GSE31747
Link: http://www.ncbi.nlm.nih.gov/geo/query/acc.cgi?acc=GSE31747
Set type: virus perturbation
Association: gene-virus associations by differential expression of gene following viral infection
Measurement: gene expression by microarray

Increased expression (340):
PLCH2, UNC5B, SFN, PRPF18, EDEM1, MTMR2, SLC25A26, SRRT, CELSR3, PZP, NTRK3, TMED10, MYL12B, ARAF, STK3, CTNND1, MAPK4, ASCC2, BCAM, SLC25A40, TBC1D9, CAMSAP1, CDH13, C1orf216, ITSN2,
TGFB2, ZBTB33, NUP210, DOT1L, APLP1, LMX1B, MS4A3, LAD1, UBE2I, USP22, KRT85, RRAGB, TNF, NFATC2IP, BID, MUTYH, S100A12, BRF1, STAC, GOLGA3, NCALD, NR2E3, CDK6, RFXANK, GRIP1,
POLR2C, DBN1, JUNB, CD55, OR7E12P, HNRNPC, USP5, BCKDHB, MDH2, ABCC8, CCT4, MAPKAPK2, DOP1A, PRRC2A, LSM4, FLNA, RYK, TIMM44, CD1C, ETV1, N4BP2L1, CLIP2, CH25H, SUN2, BTG2,
GADD45A, CTDNEP1, PLEKHB1, SFRP1, ERLIN2, S1PR2, SLC30A3, XPO1, NFIL3, IER2, C1QL1, REL, SAC3D1, TUBGCP4, SLC18A2, SPEF1, SHC3, ULK2, DCC, PRKCI, DUSP9, ACIN1, MIR124-1HG, GPC5, SOX2,
ABCB8, VENTXP7, NFKBIA, RASGRP2, ATF6, SUN1, GH2, TRA2A, MPP3, KRT33B, ADD2, DARS1, KIR2DL4, PARVB, PPP1R15A, ANAPC10, CDYL, ERI2, BTK, UBXN1, TSSK2, MMP25, KLF6, RPP30, ARL2,
MED21, AKR1D1, PIK3R2, EVI5, ZKSCAN3, SLC7A2, PAIP1, SLC20A2, SUSD6, PFDN1, DNMT1, COG7, CXCL2, CCR5, FBXO46, PSG11, ERV9-1, NUMA1, PTGIR, LTK, RBM4B, TRIP11, MPRIP, UTY, HOXD9,
GTF2F2, DYRK1A, NTN3, DNAJA1, ZIC2, MAP3K8, EDNRA, CARD8, CNMD, RAB4A, HTRA2, RFPL3S, ABCF1, TAF1A, TERF1, CNN3, AOPEP, PRPF8, EIF2B2, KIF3A, HOMER1, PNRC1, INPP5E, CELP, BBS4,
ESR1, MTCL2, GIPC1, ZNF710, PFKM, RBPMS, PRAMEF12, HMX1, KIF1C, JRKL, DOHH, FSHR, NFKB2, NUFIP1, CST1, TRIP6, GRIP2, TICAM1, GCAT, EPB42, ABCF2, GPC3, TBL2, DDT, SLC38A3,
FPR2, ZNF189, NHLH1, TCF15, CELSR2, TGFB3, OR2B6, TOMM70, ZNF202, DNAJC11, MYT1, NCR2, RNASE2CP, DIAPH1, CSK, GTF2H5, TTF2, POU6F1, EIF1, ATP6V0E1, LAMB4, ETS1, DNAH9, COPS6, PSMD3,
KRT37, SP2, TIAL1, NR6A1, TATDN2, BCL6, PRMT2, MBD3, CR2, TBX19, MAP3K4, SNRPD3, PDS5A, FZD6, EFNA4, EHHADH, GPR143, CADM4, VSTM4, GNG4, CETP, CENPB, TRIM21, SS18, GSTA2,
TNFRSF10C, ABCF3, ZIC3, SBSPON, DCHS1, GAK, PLA2G2A, LSM2, UBA1, CDR2L, GLP1R, INHBB, FXR2, CYB5A, ITGB3, PSMB4, ALOX5, SSH1, SAFB, NEDD4L, CNOT9, AP2S1, PIGK, SGPL1, HTATSF1,
ELK1, WDFY3, MLANA, STATH, ENOX2, CUL4B, DUSP2, KLF7, MSH3, ACTN4, PXN, ALDH1A3, ADAM15, IGHMBP2, ERCC4, NUP214, SPHK2, MPZ, RXRG, GGPS1, MAP4, B4GALT3, EREG, PKN2, NDUFAF1,
IER3, COL1A2, PRKCB, MAK16, HNRNPD, HSPB3, ADRA2C, DUSP1, ATP4B, CD8B, PEX5, HECTD4, MPP2, FAM30A, ATIC, CSTF2, EPHA5, MUC1, KCNJ12, SPTB, AKT2, ELK4, AIPL1, SCNN1A, RAB3GAP2,
CAPZA1, RNGTT, CCNT1, LOC81691, ITGA2B, KIAA0040, PDLIM7, CHST3, HR, NHLH2, COPB2, DPYD, EIF5, CLN3, CYP4A11

Decreased expression (319):
MRPL49, PLSCR1, SAMD4A, CLPP, NPTN, RNASE6, UBE3B, ATP6V1G1, TRAF5, ARPC5, PIAS1, SNRPD2, KXD1, PDCD10, SUMO3, CPM, EEIG1, PLEKHM1, SEPTIN10, LARP7, SUMO4, RBCK1, RPS27, PRDX1, CD99,
ZW10, NPRL2, MTREX, ST8SIA5, ITCH, KRT8, EEF1A1, SLC9A6, CALM2, TNFRSF13B, SUMO2, CEP250, DPM2, UBA3, ZBTB35, PTPN9, CLP1, RB1, MRPS18B, UBC, PPFIA1, NUDT3, HCRTR2, LIF, RARRES2,
KTN1, ADNP, SP3, BICDL1, NACA, RAB8A, NDUFA2, LGALS1, CLPX, ABCB1, TAF4, DNAJB12, BCAP31, THOC2, RACK1, ATP6V1A, TSPAN31, RPS20, TAF5L, SRRD, CSTB, PREPL, DCTD, NRAS, SPP1,
VAPA, COX4I1, EN2, LILRB4, SFTPC, SRP19, TOP1P2, SRP9, CRADD, GALNT2, BCL2L2, PLXND1, RAP1B, DPF2, ACTB, SNW1, RAB6A, ATG12, SEM1, PIP5K1A, UBE2L3, PRH1, NUP42, MLX, EIF4G2,
TRIP12, RAC2, RPS7, PTS, RPL37A, NEDD8, ZMYND11, NFYC, VPS26C, PRDM1, ESRRA, SART3, BEST1, DCTN6, UGDH, ARPC3, LUC7L3, SCFD1, CADM3, IFI30, CAPG, LRRC8B, MXRA8, CACTIN, TEF,
DYNLL1, KPNA3, SEC22B, GPNMB, GPR18, EPS15, CAPRIN1, SLC67A1-AS, PSAP, ACTR1B, SV2B, POR, PPP1CA, MPC2, TIAM1, NCKAP1L, ARL4C, ZNF117, GJB1, CRY1, ZNF282, PRKAA1, ATP5F1A, SLBP, UPF1,
AEBP1, HNRNPK, CCL21, OAS1, AVIL, MCRS1, TTLL5, NFX1, SFSWAP, LAPTM4A, IFFO1, ZNF780A, SRSF11, ATP10D, DIPK1A, HSF2, PRRG1, PIGB, MORC3, ARMCX6, SCAF8, CPSF1, FTL, H2BC14, RAB13,
OAZ2, PTTG1IP, CPNE3, DCAF7, CACNA1C, FBXO7, TP53TG1, UBTF, TMSB4X, CLIC4, ZNF207, RNF6, RAP1GDS1, NDUFS5, IFT20, ATXN2, GTPBP6, DST, F10, RHOA, YTHDC1, ITGB5, KRT17, IFNAR1, SNX3,
MPZL1, COQ9, AASDHPPT, DDX5, RNF40, STAMBP, CCNT2, CFL1, NARS1, PANX1, COX7A1, ETFDH, PCMT1, KPNA5, NSDHL, SFTPD, SDCBP, HS6ST1, POGZ, PDCD2, COX11, STAT1, FAP, WDHD1, BST1,
HUWE1, RPL7, MKLN1, TUT4, S100A11, MBTPS2, BTF3P11, TBPL1, TPT1, METTL13, GALC, PPIA, PRMT3, PRPF40A, UBE2D3, CELF2, PRPF31, TTC1, LHFPL2, SPRR1A, HEBP2, COX7C, PTPRC, MLF2, DAZAP2,
BMAL1, BUB3, SSR2, OGG1, PPP2R5E, CAMTA2, MICU1, VAMP3, MED20, MR1, HLX, TRIM26, TYROBP, CD53, TAF10, MAPK1IP1L, KDM1A, GYPE, CDV3, MRTFA, NFIA, TRAF3, CNOT1, JAK2, RPL23,
CYP2C9, PI3, PDGFA, STOM, SEC23A, CLSTN3, RPS27A, TOMM34, SERINC3, SP1, NAB1, RPL34, RPS29, CD52, HADHB, MARK3, TK2, ROCK2, GTF2B, PIK3R1, IKZF1, CBR3, CPB1, NME3, MTHFR,
PTP4A1, PPP2R3A, CTSH, AMD1, CHI3L1, ATP5ME, ATP5MC3, ATP5F1C, CPA1, GDE1, CYBA, ANXA2, CAP2, ATP7A, AP1S1, BLM, CAPNS1, CDK8, CA9
